Gene set: CPC014 MCF7 6H-BRD-A59808129-10.0
Species: Homo sapiens
Database: Enrichr library LINCS L1000 Chem Pert
Set type: genes differentially expressed after treatment with a drug or compound
Resource: https://clue.io/

Up-regulated or higher (20):
- KIF17 (kinesin family member 17)
- GPRASP3 (G protein-coupled receptor associated sorting protein family member 3)
- USP14 (ubiquitin specific peptidase 14)
- ATP2B4 (ATPase plasma membrane Ca2+ transporting 4)
- WWC2 (WW and C2 domain containing 2)
- ABCA1 (ATP binding cassette subfamily A member 1)
- LOXL1 (lysyl oxidase like 1)
- AMT (aminomethyltransferase)
- DNAJC22 (DnaJ heat shock protein family (Hsp40) member C22)
- EEF1D (eukaryotic translation elongation factor 1 delta)
- TGFB2 (transforming growth factor beta 2)
- PTK2B (protein tyrosine kinase 2 beta)
- ERGIC3 (ERGIC and golgi 3)
- SYNGR3 (synaptogyrin 3)
- BNC2 (basonuclin zinc finger protein 2)
- ARID4B (AT-rich interaction domain 4B)
- MAP2K4 (mitogen-activated protein kinase kinase 4)
- BAG4 (BAG cochaperone 4)
- AMZ2 (archaelysin family metallopeptidase 2)
- ALDOB (aldolase, fructose-bisphosphate B)

Down-regulated or lower (16):
- ARHGAP33 (Rho GTPase activating protein 33)
- CASC3 (CASC3 exon junction complex subunit)
- CRYZ (crystallin zeta)
- DSP (desmoplakin)
- ELK4 (ETS transcription factor ELK4)
- FUBP1 (far upstream element binding protein 1)
- GABRR2 (gamma-aminobutyric acid type A receptor subunit rho2)
- HBB (hemoglobin subunit beta)
- HOXB8 (homeobox B8)
- HOXD10 (homeobox D10)
- PLSCR2 (phospholipid scramblase 2)
- PPP1R7 (protein phosphatase 1 regulatory subunit 7)
- RAP1GAP (RAP1 GTPase activating protein)
- SLC29A1 (solute carrier family 29 member 1 (Augustine blood group))
- SLC38A6 (solute carrier family 38 member 6)
- ZNF821 (zinc finger protein 821)
